CPC012 A549 24H-BRD-A19248578-10.0
Homo sapiens, Enrichr library LINCS L1000 Chem Pert

Set type: genes differentially expressed after treatment with a drug or compound
Resource: https://clue.io/

Up-regulated or higher (61):
ADAM23, AK2, AKT3, ALDH4A1, AMDHD2, ASCL1, ASMT, ATAT1, ATF2, ATF7IP, ATN1, ATP2B1, BCL6, BHLHE40, BLCAP, BLOC1S1, CASP10, CASP6, CAV1, CCNA2, CD40, CDC5L, CHCHD7, CLASP2, CLN5,
COMMD4, CORT, COTL1, CRBN, CRYZ, DEXI, DOCK9, DPT, DRD1, EDNRA, ELP4, ESYT1, ETAA1, FBXO11, FGF8, FRS2, GNAI2, GNL3LP1, HBS1L, HESX1, INTS3, LMO4, MEST, MISP, MNAT1,
NOS3, PKP3, PPP2R5D, PROS1, RAB21, SDHAF3, STK10, TBX10, TMEM255A, USP14, ZNF287

Down-regulated or lower (69):
HSPG2 KIFBP GABRG2 HUNK OXCT1 COL5A1 EED CES3 FGF18 DAXX CDH18 TRAM2 ATP6V1D GRK3 CLDN9 BTD FOLH1 CENPC CENPA CPA2 ASRGL1 EID1 ADGRE3 CYP51A1 GRID2
GAS7 GFI1B BMP5 GUCA2B ALOX12B BAD COX7C TMEM109 DLX4 GJB3 AMH BCLAF1 JMJD6 ASNS LAGE3 ALOX12 ASS1 ACTB CILP ADAM5 GNAS DCAKD C2CD2 SLC27A3 GPM6A
PLEKHH3 FXYD3 CD86 ANKRD36BP2 PSME2 GDF2 EIF4EBP1 CDKL5 CIITA CD47 ASTN1 CDC16 RBM15B PHC1 GUCY1A2 NALF2 GMIP ADCK2 DUSP3
